Organism: Rattus norvegicus
Source: Enrichr library DrugMatrix
Set type: genes differentially expressed in rat or human cells and tissues after a compound
Resource: https://ntp.niehs.nih.gov/drugmatrix/

Up-regulated or higher (294):
Rbm25, LOC302085, Selenoh, Hadhb, Dyrk2, Rmdn1, Hsd17b10, Snn, Txnip, Uqcrh, Hspe1, Tagln2, Ndufb8, Sorbs1, Ran, Grhpr, Clpx, Tpt1, Memo1, Ywhae, Mrpl4, Ugdh, Suclg1, Kdelr2, Rps7-ps20,
Mrps30, Atp6v0e2, Hexa, Rims2, Cstb, Stard10, Col4a5, Gpc4, Esd, Sar1b, Nme4, Gsta3, Ndfip1, Hao2, Tmem150a, Farsb, Pnpt1, Zbed3, Crb3, Lage3, Park7, Ankrd13c, Tnc, Kgd4, Zfp746,
Pnrc2, Cryz, Psma2, Gchfr, Mgat4b, Pacc1, Psmb4, LOC690109, Tm9sf2, Ltap1, Dusp7, Rpl35a, Ilk, Tbc1d10a, Med21, Ubl3, Nifk, Trpm7, Nptxr, Bkgd, Pdcd2, Uba2, Pfdn5, Oas1k, Nop10,
Lamtor2, Tfam, Gclm, Atp6v1f, Luc7l2, Tspan3, Cisd1, Eif4e, Ptcd3, Nme2, Ivd, Ncbp1, Pts, As3mt, Sft2d1, Yipf5, Anapc5, Nrep, Btf3, Psmb7, Ndufs6, Irf7, Tmem208, Pitrm1, Psenen,
Nipsnap1, Tbca, Mrpl53, Imp3, Vegfa, Uqcrc2, Mcrip2, Tacr1, Lypla1, Atp5f1a, Gpm6a, Tns1, Rpl13a, Cope, Acsm2, Acsl4, Son, Pef1, Flna, Tpd52l2, Inmt, Slco1a1, Tnfsf12, Smndc1, Rarres2,
Retreg1, Tomm20, Acat1, Bbs2, Dusp11, Rhoc, Ndufb7, Ldhd, Hacl1, Nlgn2, Hspa8, Ndufa3, Nfe2l2, Immt, Amfr, Cnot10, Tarbp2, Hypk, Usp33, Chpt1, Ndufs2, Psma3l, Mgp, Mrps25, Tgoln2,
Acy1, Pcolce, Sult1c2a, B3galnt1, Degs1, Rpsa, Psme2, Xpo1, Mat2b, Col6a3, Ibsp, G0s2, Nit2, Sub1, Rnls, Aadat, Ndufv2, Nap1l4, Defb1, Timm10, Rbbp7, Atg12, Maged2, Zc3h15-ps3, Nptn,
Brk1, Tceal8, Rpl23, Pc, Enpep, Hmgb1, Vmp1, Rbis, Ppp1r36, Washc3, Mif, Apoa1, Chdh, Clec4f, Gbe1, Txn1, Rps17, Papss1, Popdc2, Gsta2, Arl6ip5, Ints13, Tmem11, Krcc1, Cxcl12,
Decr1, Hnrnpk, Marcks, Rbm18, Dnaja2, Rps5, Gadd45gip1, Rpl6, Tmed7, Hif1a, Dhfr, Macroh2a1, Sephs2, Ssb, Anpep, Cdc50a, Trappc6a, Cdv3l1, Ppp1cb, L3hypdh, Fbxo22, C5h1orf210, Kmt2b, Tgm2, Ldaf1,
Rbm3, Glul, UGT1A6, Lactb2, Rps20, Cct2, Mrps7, Mpc1, Ciao2b, Churc1, Elovl1, Afg3l2, Mdh2, Ankrd10, Cdo1, Hibadh, Snx2, Tmem183a, Acaa2, Rpl39, Dennd6a, Gstp1, Hdac6, Cdk1, Rps10,
Plpbp, Umod, Cmbl, Auh, Clta, Pdcd6ip, Pcbp1, Hadh, Uba3, Lamb1, Bcl7c, Ifrd1, Calb1, Atp6v0b, Usp5, Rpl29, Prpf39, Rbp1, Crym, Tmem223, Pecr, Ppp2cb, Jade1, Dnajc8, Arl2bp,
Rsrc2, Sgce, Ranbp9, Stt3b, Lyz2, Gnpnat1, Eif3h, Card19, Trap1, Akr7a3, Atp1b1, Napa, Emc3, LOC685548, Selenof, Atp5mc1, Chchd3, Glrx3, Aldh6a1

Down-regulated or lower (306):
Slc19a1, Rab29, Vps51, Nedd4, RGD1564906, Fh, Timm17a, Hipk1, Tln2, Nsa2, Kcna2, Dnpep, S100a16, Pgap6, Taldo1, Pmvk, Ggh, Slc7a7, Idh3g, Sec22b, Atp5f1d, Gars1, Nedd8, Pabir1, Thada,
Vdac3, Trir, Ube2b, Rab11b, Echs1, Ucp2, Pck1, Fxyd2, Atp5f1c, Hcfc1r1, Ldha, Upb1, S100a1, Ap2m1, Nat8f3, Slc22a18, Casr, Lamp1, Slc27a2, Tmem126a, Dohh, Cuta, Kmt5a, Plac8, Pllp,
Ccdc47, Mpst, Gatm, Grn, Ldhb, Acadl, Wdfy1, Apoo, Jtb, Asic3, Gadd45a, Sdhb, Rps6, Npm1, Pnp, Copz1, Wdr1, Apoe, Slc37a4, Sf3b2, Gng13, Osgin1, Fbxo7, Plau, Selenop,
Cyb5a, St3gal6, Pcyt1a, Atad1, Tcp1, Mrpl28, Hprt1, Sumo3, P4hb, Dio1, Fbxw5, Rpl10a, Mrps35, Spp2, Eps8, Tmem147, Clybl, Pccb, Eif4g2, Shmt2, Trim2, Phpt1, Odc1, G6pc1, Cd63,
Msrb1, Ndufa5, Nnt, Nsmaf, Rnf5, Hmga2, Igsf11, Zfp469, Rbm8a, Tst, Rnaset2, Manbal, Isyna1, Canx, Rps3a, Fahd2a, Klf9, Cltrn, Dsp, Pah, Phb2, Haao, Ccng1, Uxt, Scnm1,
Bex3, Wbp2, S100a4, Ces1c, Fahd1, Coa5, Lamtor1, Rab17, Cisd3, Eif2s1, Sod1, Ndufb10, Agxt2, Rnpep, Cops9, Psmd4, Naxe, Dram2, Rbpms2, Rbm10, Cox5a, Adi1, Psma1, Uso1, Psma4,
Rnasek, LOC100125365, RT1-Da, Cpt1a, Coprs, Bckdhb, Igfbp5, Eef1b2, Psmg1, C18h18orf32, Prdx2, Psmb3, Pgam1, Slc25a3, Cox19, Ndufaf8, Abhd14b, Hdhd2, Folr1, Tmem176a, Clcnka, Btg2, Rps11, Fth1, Ak3,
Rnf10, Uap1l1, Gpha2, Use1, Trappc2l, Mrps5, Fos, Srsf5, Acyp1, Pttg1ip, Plekhb2, Vkorc1, Slc38a2, Atp5pb, Klk1b3, Nudt16l1, Mesd, Serping1, Rrp7a, Rack1, Pgk1, Sparc, Slc22a2, Atp5mc3, Atp5mc2,
Sptbn1, Babam2, Sec11a, Rab11a, Sft2d2, Slc17a5, Stmn1, Akr1a1, Rpl12, Bsg, Tollip, Copb2, Cd74, Rps15, Cox14, Crat, Tmem256, Prodh2, LOC103690178, Perp, Tmem14c, Katnbl1, Tatdn2, Pgrmc1, Msmo1,
Oxa1l, Rpl32, Khk, Tuba1b, Cxxc5, Slc3a2, Puf60, Rpl10, Atp1b3, Thnsl2, Gpx3, Cryab, Macrod1, Atp6v1c1, Fn3k, Tff3, Dcn, Atp6ap2, Prph, Vapb, Mllt6, Acss2, Jagn1, Rhot1, Rhcg,
Mccc1, Ttc1, Sertad1, Prlr, Eif3g, Dhrs1, Npc2, Atp5po, Lyplal1, C13h1orf115, Mrpl15, Enpp1, Akr1b1, Nherf1, Psph, Rtl8a, Cox18, Snw1, Dpys, Tln1, Epcam, Cops6, Slc6a18, Ndrg1, Cycs,
Gstt3, Slc31a2, Ctdsp1, Eci3, Cela1, Palm2akap2, Abhd8, Cyp4a8, Ctsh, Ddx6, C13h1orf116, Csde1, Mrfap1, Anp32a, Guk1, Acaa1b, Prpf6, Fbxw11, Lamp2, Slc3a1, Pkig, Mgst1, Tubb4b, RGD1561181, Slc4a4,
Smpd1, Mbd3, Hmgn1, Tsc22d1, Tmlhe, Zfp36l1

Gene list: Ethanol-3000 mg/kg in Saline-Rat-Kidney-3d
